# BRD-A72596465_-666_MCF7_6.0_h_10.0_um

Organism: Homo sapiens
Source: Harmonizome dataset LINCS L1000 CMAP Signatures of Differentially Expressed Genes for Small Molecules
Set type: small molecule perturbation
Association: gene-small molecule associations by differential expression of gene following small molecule perturbation
Measurement: gene expression by L1000 assay

Increased expression (8):
1060P11.3, CMAHP, EFHD1, HERPUD1, HMOX1, HOXC6, MXI1, SDC2

Decreased expression (11):
BEX1, DLK1, GJA1, GSPT2, GSTA1, IGF2BP3, NPTX2, OLFM4, PCP4, TACSTD2, VTCN1
